# PYCR1

Organism: Homo sapiens
Source: Harmonizome dataset LINCS L1000 CMAP CRISPR Knockout Consensus Signatures
Set type: gene perturbation
Association: gene-gene associations by differential expression of gene A following perturbation of gene B
Measurement: gene expression by L1000 assay

pyrroline-5-carboxylate reductase 1. This gene encodes an enzyme that catalyzes the NAD(P)H-dependent conversion of pyrroline-5-carboxylate to proline. This enzyme may also play a physiologic role in the generation of NADP(+) in some cell types. The protein forms a homopolymer and localizes to the mitochondrion. Alternative splicing results in multiple transcript variants. [provided by RefSeq, Aug 2013] (NCBI Entrez Gene Database, 5831)

Increased expression (249):
RPS4Y1, CCL5, JCHAIN, IL7R, LTBP2, TSPAN4, RAPSN, VCAM1, SRC, IGFBP1, CYP1B1, AKR7A2, CRYM, CCNF, FXYD2, FADS1, CDC20, AKR7A3, SLC3A1, EIF1AY, DGKZ, FASN, DIPK1A, OLFM4, EMP3,
CCL19, APOD, RAMP1, HMGCS1, ABCC4, C1orf115, STK26, SMTN, TPSAB1, AGR2, RCAN1, CRISPLD2, TMEM158, ZMIZ2, SPON2, TIMM22, EFHD2, SORBS3, SNCA, PLA1A, SF3A2, DDAH1, TECR, RANGAP1, DEGS1,
INTS1, MMP7, SERPINF1, TFPI2, REG1A, PLD3, GPNMB, DCXR, FOXM1, EML3, PYGB, DVL1, TSPO, PLAAT3, KIAA0930, STAT4, VAV3, CHRDL1, CLGN, PRRC2A, TSPYL5, NBL1, UBE2S, GLDC, SDC1,
ZBTB18, PRR5, DPEP1, NKG7, TTC38, GRINA, TM4SF4, CTSK, ANPEP, PIR, ZCCHC24, MACROD1, SFRP1, TM7SF2, HIP1R, KLRK1, C1R, IDO1, MYBL1, GTPBP1, SYNM, CD38, C2CD2, PLCB3, PTMS,
PLA2G7, CD8A, SLC37A4, CD320, MAD1L1, TOX3, CDKN1B, SPINK1, NTS, SIDT2, XYLT1, PBLD, HMG20B, PRUNE2, APOBEC3G, MINK1, APMAP, WDR13, OPLAH, GSDME, TUBA1A, MAZ, ACSM3, SPOCK1, CAMKK2,
PROM1, KANK1, SERPINE2, ALDH2, LRFN4, CXCL9, XCL1, SLC25A1, CD81, NUDCD3, SRPX, ATP5F1D, THOC6, RNF43, JAG2, ANXA4, FGL1, AXL, ATP6V0A1, SLC22A3, REX1BD, RAP2A, SDC3, CBS, CXCL12,
KDM5D, SNRNP70, BTBD2, MCOLN1, BCHE, ELF3, SMS, ATG2A, PDZK1IP1, AGRN, CDC45, GUSB, MT1X, NSMF, IPO13, GNAL, FGFR3, CHKB, REG3A, GSAP, HOXC10, CPSF1, NAPA, POU2AF1, COCH,
GPX2, RUNX3, AOC1, VARS1, ZNF580, DCT, PRR7, SUV39H1, RGS12, TMC5, SLC6A8, PRDX4, MAP2K2, MAGED1, NME3, DNASE1L3, GZMK, EHD2, PHGDH, TST, P4HTM, POLD2, KAT2B, DPYSL2, LEFTY1,
KHK, PIP5K1C, LTBP4, NELFB, SLCO4C1, TLCD3A, RNPS1, LMNB2, MED16, PKN1, FGB, TGM2, LDOC1, PIEZO1, ARSL, TGFB1I1, ACP5, TGFB1, TAPBP, INTS15, PNKP, CENPT, COL7A1, F12, GSPT2,
GALNT1, RORA, MDK, ABCA2, MZB1, CCL21, PIK3R1, SLC4A2, IGFBP2, SEMA4C, LMNA, NOTCH1, PLXNB2, TBCD, AP2S1, BRD3, REG1B, ERBB2, SLC25A11, CHD1L, KHSRP, FAM53B, DCAF15, ZGPAT

Decreased expression (250):
RGCC, CA2, XIC, HACD3, GUSBP3, ANXA3, ZBTB35, TACSTD2, CANX, ITGA6, OXA1L, ID3, RAB1A, MECOM, TMEM230, TGFBR2, GASK1B, NR4A2, ELL2, CD55, SCARB2, EXOC5, ARHGEF3, RHOBTB3, MAP7,
MYO1B, CRABP2, TPM4, EMP1, CLDND1, MCL1, YIPF5, MPZL2, MPO, FOLR1, DAZAP2, SSBP2, EZR, CDS1, SGK1, SCD5, PXDN, SELENOT, ASAP1, TENT5A, TNFSF10, CCL14, LRRN3, ADAM10, ANXA1,
SPRR3, ADM, LMO2, SLC2A3, COG7, SCGB2A1, ZNF652, MEIS1, IL6ST, DDX21, SELENOP, MAN2A1, PCLAF, RDX, SLC2A5, HIPK3, CLCA4, B3GNT2, PRNP, MIR22HG, CXCL8, DCTN4, ETS1, KLF6, NMD3,
ABLIM1, GNA13, CPE, ARID4A, NPIPB3, CDC42, PMAIP1, EDN3, PRDX2, IFI16, TNNC1, CLEC2B, HBEGF, COMMD10, MEG3, TMOD3, CTNNA1, RNFT1, BTG3, LYRM2, MSX1, HSPD1, SLN, NPM1, WFDC2,
ACTA2, SLC39A6, BEX4, MED6, ARHGDIB, ITM2A, PNO1, FN1, CYP4B1, RMND1, PEG3, TRAM1, LMAN1, PDE4B, BTBD3, KRT13, ITPR1, ABHD17B, CD164, TLR4, CLIC5, UBE2H, CDKN1A, COL15A1, RALB,
RSL1D1, CD14, CCN2, HSPE1, SDC2, PEA15, KLF4, RBMS1, EGR2, CHMP5, CD99, STMN2, HSPA5, CTTN, CALCRL, GDE1, SLC35G2, ME2, NFYA, IFNGR1, TTN, SLC27A6, NNT, MYOF, CLDN7,
RPRD1A, DNAJA1, BAALC, CNTN1, HSPA1A, MOB4, TMEM100, SNX5, STX3, RAB3GAP2, THBD, AGPS, F2RL1, KHDRBS3, GAP43, TIMP3, SRSF1, LY96, IFI27, GNAS, ARPC3, UQCRC2, ANOS1, CCNG1, SERPINA3,
DOK5, DLG1, APEX1, ATP6V1G1, DCPH1, SLC7A6, SOD2, CAPRIN1, ZNF44, ANGPT2, ZNF665, DHRS2, RCN2, BCAT1, GCH1, LRRC37A3, GIMAP4, SOX17, PODXL, COPA, REEP5, PTPRG, UBE2B, RAN, SLC7A11,
EPAS1, ATF3, ADPRM, POLR2K, FLT1, CD93, SST, FGF13, MARCHF7, CEMIP, ATP6V1C1, SEMA6A, KRT23, EMCN, TSPAN31, HSPB8, STOM, ZNF721, RHOB, RBBP4, F13A1, CD59, HSPA4, RTN2, GTF2H2B,
EVI2A, CHI3L2, NEK7, FGF9, ORMDL2, LAMTOR3, LIMA1, CD34, SPTSSA, ENOPH1, HHEX, CCT5, RHOA, MAP3K7CL, GABPB1, CHMP1B, SLC39A9, KLF7, CYP1A1, NSA2, SRP72, ATG5, GRAMD2B, NDUFS4, EGFL6

Link: https://ncbi.nlm.nih.gov/gene/5831
